Organism: Homo sapiens
Source: Enrichr library RNAseq Automatic GEO Signatures Human
Set type: genes differentially expressed between conditions of a GEO RNA-seq study

Up-regulated or higher (250):
SLC19A1, BCAM, RHOC, NPTXR, CRAT, PRDM16, SLC1A5, GPRC5C, GNG7, NHERF1, LDOC1, RHOB, TESC, AC104534.3, PTPRU, AC113404.1, TGFA, ADAMTS8, HSPA1B, SERPINH1, NPHP3-ACAD11, DOHH, ADAMTS7, MTUS2, TMEM108,
FZD9, MIF, CDC42EP1, NKAIN1, IGSF8, TMEM129, PRR35, TMEM132E, RP11-544M22.13, DOK1, LIMK1, MED16, PAX2, ACTG1, SEZ6L2, LHX6, EIF4EBP1, RASGEF1C, TMEM147, RP4-669L17.8, FLOT2, HSPB1, RP11-2C24.9, NECTIN1, RTN4RL1,
METRNL, ADISSP, SMPDL3B, MEIS3, HEYL, PPDPF, LRFN4, CCM2, FXYD6, LBH, MRPL38, PLCD3, HAP1, KCNJ4, WDR1, PRXL2B, MAP1S, TECR, CPLX1, RPS3AP26, RARA, SLC33A2, CCND2, FAM234A, UNC5B,
SDC1, ASB13, CYP4F22, ADGRE5, IGF2, CYB5R3, CMTM7, MOB3A, F8A3, WSCD1, TSSC4, TRMT61A, SP6, FAM43B, EMC6, FGFR4, HSPG2, CH507-9B2.3, WNT3A, SIRPA, TNFRSF12A, CAMK2B, MXRA7, ITPA, LMX1B,
RAB26, PLXND1, HLA-DPB1, ISOC2, TRAPPC6A, CAVIN1, IGFBP2, RHBDF2, OVCA2, CARD10, EBF4, MTFP1, TYSND1, TSPAN18, LOXL1, MYADM, CHST8, SACK1G, TP53INP2, NEFL, MYO1D, NHERF2, ZNF517, PCDH1, DNPH1,
KRT8, LENG9, GPR50, NECTIN2, TIMP3, ADAMTS2, RP11-977G19.10, PPP1R3F, BMF, PODXL2, RUNX3, EFNA3, RTL8C, STUM, COMT, GNA11, LARGE2, LY6E, MTATP6P1, QPCTL, NGEF, ISM2, CTSD, HTRA1, SH2D5,
GATA4, ZCCHC12, TAGLN2, CHPF, LINGO1, XKR8, SHISA4, LANCL3, MCRIP1, SUV39H1, RASSF4, FGFRL1, NBL1, DPYSL4, ATP1A3, FSCN1, PANX2, RASD2, AGAP7P, CENPB, LGALS3BP, LHPP, CNN2, FAM131C, NEFM,
ALX4, PHETA1, PTP4A3, SMCO4, VAMP1, PCBD1, PDPN, ADORA1, HAND1, TCF7, ZNF787, OPTN, HSPE1P3, ZYX, HMOX1, IFI30, RGPD5, CDKN1A, CITED1, ACTB, POLR2I, SERINC2, KLHL22, AFAP1L2, EPHB6,
UNC93B1, COL5A1, HES6, DUSP9, GALK1, AHNAK2, RAI2, TMEM191B, EPHA8, NKX2-5, TMOD1, EPHX1, PXMP2, TNC, AC007318.5, SPHK1, FXYD5, JAKMIP1, RPL7P9, COL4A2, CUX2, PSKH1, RIN3, FLNA, KCNK5,
MBOAT7, FBLIM1, OGDH, EXD3, MBD3, NOL4L, FNDC10, PRKCB, GRINA, CYP2S1, FOXP4, NHP2, BTBD2, KIF26A, AP003419.11, RPRM, ARMC7, OAF, ESRRA, HPS6, AL354828.2, RPS15, PTMS, ID3, MACROD1

Down-regulated or lower (250):
ABHD2 AC004556.1 AC017081.1 AC017081.3 ACVR1C ADAMTS6 ADAMTSL3 ALDH5A1 ANKRD18A ANKRD20A1 ANKRD36B ANKRD36C AP000769.1 AP1AR APPL1 ARB2A ARFIP1 ARHGEF12 ARIH1 ASCC3 ASH1L ATAD5 ATM BIRC6 BLOC1S5-TXNDC5
BMP2K BMS1P1 BMS1P4 C5orf24 C7orf25 CAPZB CASP8AP2 CCDC50 CCNG2 CCNT2 CCP110 CD164 CD46 CEMIP2 CEP97 CH17-258A22.4 CH507-9B2.4 CILK1 CLDN20 CNTNAP3P2 COBLL1 CPD CRIM1 CTD-2574D22.6 CTD-3138B18.4
CTDSPL2 CUL4B CYSLTR1 DAPL1 DCAF1 DDI2 DEK DEPDC1 DHFRP1 DOCK4 DOP1A DPY19L2P1 DYNC2H1 E2F3 EEA1 ERLIN1 ETV1 F2RL1 FAM8A1 FANCB FARP2 FAT4 FBXO15 FBXO8 FCHSD2
FHIP2A FNBP1L FNDC3B FOXC1 FRYL FSIP2 FSTL1 GCSH GFPT1 GOLGA8K GOLIM4 GPR135 GTF2A1 GTF2E1 GTF2IP12 HERC2P2 HLTF HOXA13 HSPA13 IFT56 ISCA1P1 ITGA6 ITGAV ITGB1 KAT2B
KAT6B KBTBD6 KBTBD8 KIAA1328 KIF15 KLHL2 KNTC1 LATS1 LIN28B LIN54 LINS1 LRATD2 LTN1 MBTD1 MDFIC MMP16 MMS22L MNMIP1 MOB1A MOCS2 MSANTD4 MTHFD2 MYSM1 MZT1 N4BP2
NAA25 NAPB NBPF10 NEBL NEK7 NFAT5 NMD3 NPNT NRP1 NSFP1 NUP50 OPA1 P2RY1 PAIP1 PCNX1 PCNX4 PFN1P2 PGAP1 PHIP PHTF2 PIK3C2A PIKFYVE PLEKHM1P1 PLXDC2 PLXNA2
PRH1 PRPF40A PTGFR PTPN13 RAB11FIP2 RAD50 RBBP4 RBM47 REL REXO1L1P RFX3 RGPD2 RGS5 RHEBP1 RIMKLBP2 RP1-27O5.3 RP11-1212A22.1 RP11-235E17.2 RP11-274B21.1 RP11-432B6.3 RP11-512M8.5 RP11-611O2.3 RP11-613M10.8 RP11-729L2.2 RP1L1
RPAP2 RPE RPRD1A RUFY2 SAXO6 SENP7 SGMS2 SLC16A4 SLC16A7 SLC25A24 SLC25A40 SLC2A13 SLC35A3 SLC36A4 SLC44A5 SLC9A6 SLIT2 SMC5 SMG1P3 SMG1P5 SNX18P3 SNX4 SORT1 SPDYE16 SPDYE6
SPOPL STAG2 STK26 STX6 SULT1B1 SUPT16H SUZ12 SUZ12P1 SWT1 TAS2R5 TBC1D32 TBC1D8B TCP11L2 TET1 TEX2 TIGAR TLCD4 TMEM181 TMEM212 TOMM20 TP53BP1 TPR TRMT10A TTK TXNDC5
UBQLN1 UBR3 USP34 USP53 UTRN VCAN VPS13B VPS4B WASH5P WASHC2A WWC2 ZBTB1 ZBTB11 ZBTB37 ZBTB41 ZC3H6 ZDHHC20 ZFP37 ZFYVE16 ZNF107 ZNF148 ZNF45 ZNF624 ZNF721 ZNF891

Gene set: Promiscuous Rna Binding Prc2 GSE50177 1
Study: GSE50177
